Organism: Homo sapiens
Source: Harmonizome dataset Tahoe Therapeutics Tahoe 100M Perturbation Atlas
Set type: drug perturbation
Association: gene-drug perturbation associations by differential expression of gene following drug perturbation
Measurement: gene expression by RNA-seq

Increased expression (100):
NDRG1 VGF PDE10A SMOC1 CHGB FAM13A GRB10 MYH9 LOC112694756 MAP1B IGFBP2 NRG1 STC1 PAEP SNAP25 HMGB3 CPE CACNA1D MPRIP PDIA6 MCL1 NALF1 CHD7 RTN4 NAV2
DGKD ENO1 PSD3 SLC6A6 TPM3 P4HB PCBP2 EEF2 NUP58 IGFBP5 WDR45B ELL2 FAT1 SCG2 PLOD2 CHD1L PTPRN2 FKBP9 GSE1 SGIP1 TPD52 ACTG1 ERO1A GBE1 NUMA1
POTEF APLP2 SINHCAF MBNL2 HUWE1 MSN SREBF2 PCSK1 TXNRD1 SLC7A5 PELI2 CELF4 TMEM255B RPTOR VEGFA SPTBN1 SSBP2 RAPGEF5 DOCK5 LRP5 NBAS ADARB2 SCARB2 RPL3 NCKAP5
AHR TSPYL2 TRAPPC9 CTNNA1 CAMK1D PRPF8 F2RL3 YWHAZ BACE2 ERRFI1 NCAM1 NEDD4L UBC AP1S3 TMSB4X PCCA GNPDA1 ADARB1 UBA6 NAMPT RORA FTH1 SVIL SSBP3 KMT5B

Decreased expression (100):
- PTMA (prothymosin alpha)
- FTL (ferritin light chain)
- HSP90AA1 (heat shock protein 90 alpha family class A member 1)
- TOP2A (DNA topoisomerase II alpha)
- RPL37A (ribosomal protein L37a)
- TENM1 (teneurin transmembrane protein 1)
- RPL26 (ribosomal protein L26)
- RPS21 (ribosomal protein S21)
- RPS8 (ribosomal protein S8)
- RPL23 (ribosomal protein L23)
- NIPBL (NIPBL cohesin loading factor)
- MT2A (metallothionein 2A)
- RPS6 (ribosomal protein S6)
- NUCKS1 (nuclear casein kinase and cyclin dependent kinase substrate 1)
- GMDS (GDP-mannose 4,6-dehydratase)
- NOVA1 (NOVA alternative splicing regulator 1)
- CENPF (centromere protein F)
- RPL12 (ribosomal protein L12)
- RPS19 (ribosomal protein S19)
- ARL6IP1 (ARL6 interacting reticulophagy regulator 1)
- GOLGB1 (golgin B1)
- CDH12 (cadherin 12)
- RPS3 (ribosomal protein S3)
- SMC4 (structural maintenance of chromosomes 4)
- PEG10 (paternally expressed 10)
- RPL19 (ribosomal protein L19)
- PNISR (PNN interacting serine and arginine rich protein)
- FNDC3A (fibronectin type III domain containing 3A)
- SYT1 (synaptotagmin 1)
- TMSB10 (thymosin beta 10)
- ASH1L (ASH1 like histone lysine methyltransferase)
- RPS16 (ribosomal protein S16)
- GLCCI1 (glucocorticoid induced 1)
- KNL1 (kinetochore scaffold 1)
- GPC5 (glypican 5)
- CACNA2D1 (calcium voltage-gated channel auxiliary subunit alpha2delta 1)
- MKI67 (marker of proliferation Ki-67)
- RPL31 (ribosomal protein L31)
- BDP1 (BDP1 general transcription factor IIIB subunit)
- RPL36 (ribosomal protein L36)
- RPL30 (ribosomal protein L30)
- RAD21 (RAD21 cohesin complex component)
- NAP1L1 (nucleosome assembly protein 1 like 1)
- RPS27A (ribosomal protein S27a)
- PSMA7 (proteasome 20S subunit alpha 7)
- ARID4B (AT-rich interaction domain 4B)
- TNRC6C (trinucleotide repeat containing adaptor 6C)
- HMGB1 (high mobility group box 1)
- RPLP1 (ribosomal protein lateral stalk subunit P1)
- RPL34 (ribosomal protein L34)
- FOXC1 (forkhead box C1)
- SNTG1 (syntrophin gamma 1)
- SF3B2 (splicing factor 3b subunit 2)
- GPR75-ASB3 (GPR75-ASB3 readthrough)
- KCTD8 (potassium channel tetramerization domain containing 8)
- H1-0 (H1.0 linker histone)
- INHBA (inhibin subunit beta A)
- RPL35 (ribosomal protein L35)
- YWHAE (tyrosine 3-monooxygenase/tryptophan 5-monooxygenase activation protein epsilon)
- RPL35A (ribosomal protein L35a)
- RPL37 (ribosomal protein L37)
- SLC7A2 (solute carrier family 7 member 2)
- RPL38 (ribosomal protein L38)
- TENT5A (terminal nucleotidyltransferase 5A)
- KIAA1958 (KIAA1958)
- VPS45 (vacuolar protein sorting 45 homolog)
- RPS12 (ribosomal protein S12)
- RACK1 (receptor for activated C kinase 1)
- ATP5F1E (ATP synthase F1 subunit epsilon)
- PBK (PDZ binding kinase)
- G2E3 (G2/M-phase specific E3 ubiquitin protein ligase)
- ASPM (assembly factor for spindle microtubules)
- TAX1BP1 (Tax1 binding protein 1)
- RPS27 (ribosomal protein S27)
- HMGB2 (high mobility group box 2)
- PDE4D (phosphodiesterase 4D)
- EIF2AK2 (eukaryotic translation initiation factor 2 alpha kinase 2)
- BPTF (bromodomain PHD finger transcription factor)
- RPL5 (ribosomal protein L5)
- MBD5 (methyl-CpG binding domain protein 5)
- HNRNPU (heterogeneous nuclear ribonucleoprotein U)
- ZNF804A (zinc finger protein 804A)
- MDGA2 (MAM domain containing glycosylphosphatidylinositol anchor 2)
- RIMS2 (regulating synaptic membrane exocytosis 2)
- ZCCHC7 (zinc finger CCHC-type containing 7)
- XRCC5 (X-ray repair cross complementing 5)
- KCNH7 (potassium voltage-gated channel subfamily H member 7)
- SGO2 (shugoshin 2)
- KCND2 (potassium voltage-gated channel subfamily D member 2)
- ASXL1 (ASXL transcriptional regulator 1)
- RPL36AL (ribosomal protein L36a like)
- CDK13 (cyclin dependent kinase 13)
- ZSWIM5 (zinc finger SWIM-type containing 5)
- RPL11 (ribosomal protein L11)
- CALM1 (calmodulin 1)
- PCM1 (pericentriolar material 1)
- KNTC1 (kinetochore associated 1)
- CANX (calnexin)
- RPS29 (ribosomal protein S29)
- RPS25 (ribosomal protein S25)

Gene list: Phenytoin (sodium)_SHP-77
Phenytoin (sodium) perturbation in SHP-77 cell line (Tahoe Therapeutics)
